F0447-0125-6401
Homo sapiens, Harmonizome dataset CMAP Signatures of Differentially Expressed Genes for Small Molecules

Set type: small molecule perturbation
Association: gene-small molecule associations by differential expression of gene following small molecule perturbation
Measurement: gene expression by microarray

Increased expression (99):
- KRT24 (keratin 24)
- SMAD6 (SMAD family member 6)
- MYCL (MYCL proto-oncogene, bHLH transcription factor)
- AKR1C1 (aldo-keto reductase family 1 member C1)
- OSGIN1 (oxidative stress induced growth inhibitor 1)
- CACFD1 (calcium channel flower domain containing 1)
- HMOX1 (heme oxygenase 1)
- CCNT2 (cyclin T2)
- POMT2 (protein O-mannosyltransferase 2)
- SRSF1 (serine and arginine rich splicing factor 1)
- AKR1B10 (aldo-keto reductase family 1 member B10)
- CASP10 (caspase 10)
- NR4A1 (nuclear receptor subfamily 4 group A member 1)
- NOP14-AS1 (NOP14 antisense RNA 1)
- BORCS6 (BLOC-1 related complex subunit 6)
- ZSCAN31 (zinc finger and SCAN domain containing 31)
- MYH14 (myosin heavy chain 14)
- ALDH3A1 (aldehyde dehydrogenase 3 family member A1)
- DLG1 (discs large MAGUK scaffold protein 1)
- GAREM1 (GRB2 associated regulator of MAPK1 subtype 1)
- CADM3 (cell adhesion molecule 3)
- KLF6 (KLF transcription factor 6)
- PILRA (paired immunoglobin like type 2 receptor alpha)
- CADM4 (cell adhesion molecule 4)
- GABARAPL1 (GABA type A receptor associated protein like 1)
- ELOA2 (elongin A2)
- SPN (sialophorin)
- MAPRE3 (microtubule associated protein RP/EB family member 3)
- OR1G1 (olfactory receptor family 1 subfamily G member 1)
- JUND (JunD proto-oncogene, AP-1 transcription factor subunit)
- DLX2 (distal-less homeobox 2)
- ICAM1 (intercellular adhesion molecule 1)
- MIR22HG (MIR22 host gene)
- ITIH2 (inter-alpha-trypsin inhibitor heavy chain 2)
- ATP6AP2 (ATPase H+ transporting accessory protein 2)
- B3GALT4 (beta-1,3-galactosyltransferase 4)
- TLN2 (talin 2)
- KSR1 (kinase suppressor of ras 1)
- TRIL (TLR4 interactor with leucine rich repeats)
- DNMT3A (DNA methyltransferase 3 alpha)
- YIPF2 (Yip1 domain family member 2)
- LINS1 (lines homolog 1)
- APC (APC regulator of Wnt signaling pathway)
- PTPRE (protein tyrosine phosphatase receptor type E)
- DEPP1 (DEPP autophagy regulator 1)
- UTP18 (UTP18 small subunit processome component)
- SLC7A11 (solute carrier family 7 member 11)
- CHRNB2 (cholinergic receptor nicotinic beta 2 subunit)
- ASAP3 (ArfGAP with SH3 domain, ankyrin repeat and PH domain 3)
- KLHL25 (kelch like family member 25)
- GCLM (glutamate-cysteine ligase modifier subunit)
- CYLD (CYLD lysine 63 deubiquitinase)
- NMT2 (N-myristoyltransferase 2)
- TTLL7 (tubulin tyrosine ligase like 7)
- PMS2P3 (PMS1 homolog 2, mismatch repair system component pseudogene 3)
- AKR1C2 (aldo-keto reductase family 1 member C2)
- PAWR (pro-apoptotic WT1 regulator)
- TENT5C (terminal nucleotidyltransferase 5C)
- CDKL3 (cyclin dependent kinase like 3)
- ADAMTS1 (ADAM metallopeptidase with thrombospondin type 1 motif 1)
- FZD1 (frizzled class receptor 1)
- APBA2 (amyloid beta precursor protein binding family A member 2)
- SPSB3 (splA/ryanodine receptor domain and SOCS box containing 3)
- HOXB2 (homeobox B2)
- RPAIN (RPA interacting protein)
- PPP4R4 (protein phosphatase 4 regulatory subunit 4)
- SLC30A1 (solute carrier family 30 member 1)
- PDCD2 (programmed cell death 2)
- VN1R1 (vomeronasal 1 receptor 1)
- CBS (cystathionine beta-synthase)
- CDKN1C (cyclin dependent kinase inhibitor 1C)
- NPR3 (natriuretic peptide receptor 3)
- KCNAB1 (potassium voltage-gated channel subfamily A regulatory beta subunit 1)
- UBR2 (ubiquitin protein ligase E3 component n-recognin 2)
- ZNF510 (zinc finger protein 510)
- FGFR4 (fibroblast growth factor receptor 4)
- FUT9 (fucosyltransferase 9)
- NEU3 (neuraminidase 3)
- EFR3B (EFR3 homolog B)
- NRF1 (nuclear respiratory factor 1)
- TPST2 (tyrosylprotein sulfotransferase 2)
- GABRA2 (gamma-aminobutyric acid type A receptor subunit alpha2)
- ARL4D (ARF like GTPase 4D)
- ITGA10 (integrin subunit alpha 10)
- MPP2 (MAGUK p55 scaffold protein 2)
- EIF2S2 (eukaryotic translation initiation factor 2 subunit beta)
- CASP4 (caspase 4)
- MMP13 (matrix metallopeptidase 13)
- KRT86 (keratin 86)
- HOXC11 (homeobox C11)
- RAB3IL1 (RAB3A interacting protein like 1)
- TMEM183A (transmembrane protein 183A)
- CABYR (calcium binding tyrosine phosphorylation regulated)
- SULT1A2 (sulfotransferase family 1A member 2)
- FBXW10B (F-box and WD repeat domain containing 10B)
- DDN (dendrin)
- MYOZ1 (myozenin 1)
- MED16 (mediator complex subunit 16)
- TRIM16 (tripartite motif containing 16)

Decreased expression (97):
- ABI3BP (ABI family member 3 binding protein)
- ACSL5 (acyl-CoA synthetase long chain family member 5)
- AMT (aminomethyltransferase)
- ARL14 (ARF like GTPase 14)
- ARL15 (ARF like GTPase 15)
- B3GNT4 (UDP-GlcNAc:betaGal beta-1,3-N-acetylglucosaminyltransferase 4)
- BMERB1 (bMERB domain containing 1)
- CACNG1 (calcium voltage-gated channel auxiliary subunit gamma 1)
- CCNO (cyclin O)
- CD34 (CD34 molecule)
- CGREF1 (cell growth regulator with EF-hand domain 1)
- CLCA1 (chloride channel accessory 1)
- CSDC2 (cold shock domain containing C2)
- CYP27A1 (cytochrome P450 family 27 subfamily A member 1)
- DAGLA (diacylglycerol lipase alpha)
- DCSTAMP (dendrocyte expressed seven transmembrane protein)
- DIAPH2-AS1 (DIAPH2 antisense RNA 1)
- DISC1 (DISC1 scaffold protein)
- DSCAM (DS cell adhesion molecule)
- ECEL1 (endothelin converting enzyme like 1)
- ERC2-IT1 (ERC2 intronic transcript 1)
- ERN1 (endoplasmic reticulum to nucleus signaling 1)
- ETS1 (ETS proto-oncogene 1, transcription factor)
- ETV2 (ETS variant transcription factor 2)
- EYA3 (EYA transcriptional coactivator and phosphatase 3)
- FCGR3B (Fc gamma receptor IIIb)
- FCN1 (ficolin 1)
- FLJ22184
- FLT4 (fms related receptor tyrosine kinase 4)
- FURIN (furin, paired basic amino acid cleaving enzyme)
- GRB7 (growth factor receptor bound protein 7)
- GTF2A1 (general transcription factor IIA subunit 1)
- H2AC16 (H2A clustered histone 16)
- H3C1 (H3 clustered histone 1)
- H3C3 (H3 clustered histone 3)
- HAS2 (hyaluronan synthase 2)
- HCN4 (hyperpolarization activated cyclic nucleotide gated potassium channel 4)
- HGFAC (HGF activator)
- HSD17B1 (hydroxysteroid 17-beta dehydrogenase 1)
- IFIT2 (interferon induced protein with tetratricopeptide repeats 2)
- IGLL3P (immunoglobulin lambda like polypeptide 3, pseudogene)
- KCNK5 (potassium two pore domain channel subfamily K member 5)
- KCNS1 (potassium voltage-gated channel modifier subfamily S member 1)
- LOC100287590
- LPAR6 (lysophosphatidic acid receptor 6)
- LY6G6E (lymphocyte antigen 6 family member G6E (pseudogene))
- MATN3 (matrilin 3)
- MN1 (MN1 proto-oncogene, transcriptional regulator)
- MNMIP1 (manchette microtubule inner protein 1)
- MOXD1 (monooxygenase DBH like 1)
- MPZ (myelin protein zero)
- MVD (mevalonate diphosphate decarboxylase)
- MYEF2 (myelin expression factor 2)
- NGB (neuroglobin)
- PCDH12 (protocadherin 12)
- PKD2L1 (polycystin 2 like 1, transient receptor potential cation channel)
- PLA1A (phospholipase A1 member A)
- PPIAL4A (peptidylprolyl isomerase A like 4A)
- PRDM14 (PR/SET domain 14)
- PRODH2 (proline dehydrogenase 2)
- PROM1 (prominin 1)
- PROX1 (prospero homeobox 1)
- PRR3 (proline rich 3)
- PTPRS (protein tyrosine phosphatase receptor type S)
- RAB30 (RAB30, member RAS oncogene family)
- RAB3D (RAB3D, member RAS oncogene family)
- RARRES2 (retinoic acid receptor responder 2)
- RHCG (Rh family C glycoprotein)
- SCN10A (sodium voltage-gated channel alpha subunit 10)
- SDC3 (syndecan 3)
- SDS (serine dehydratase)
- SEMA3D (semaphorin 3D)
- SEMA7A (semaphorin 7A (JohnMiltonHagen blood group))
- SLC17A2 (solute carrier family 17 member 2)
- SLC5A12 (solute carrier family 5 member 12)
- SMO (smoothened, frizzled class receptor)
- SOSTDC1 (sclerostin domain containing 1)
- SP4 (Sp4 transcription factor)
- SPACA1 (sperm acrosome associated 1)
- SPTBN5 (spectrin beta, non-erythrocytic 5)
- SSBP3 (single stranded DNA binding protein 3)
- TBC1D8B (TBC1 domain family member 8B)
- TCEAL2 (transcription elongation factor A like 2)
- TCTN2 (tectonic family member 2)
- TNFSF15 (TNF superfamily member 15)
- TRAIP (TRAF interacting protein)
- TSHZ2 (teashirt zinc finger homeobox 2)
- TTN (titin)
- TTYH1 (tweety family member 1)
- TUBA3C (tubulin alpha 3c)
- UPK3B (uroplakin 3B)
- VGF (VGF nerve growth factor inducible)
- VNN2 (vanin 2)
- VPS33A (VPS33A core subunit of CORVET and HOPS complexes)
- ZFP37 (ZFP37 zinc finger protein)
- ZNF141 (zinc finger protein 141)
- ZNF816 (zinc finger protein 816)
